Organism: Homo sapiens
Source: Harmonizome dataset Carcinogenome Chemical Perturbation Carcinogenicity Signatures
Set type: small molecule perturbation
Association: gene-small molecule perturbation associations by differential expression of gene following small molecule perturbation
Measurement: gene expression by L1000 assay

Increased expression (87):
DNAJB2 PCK2 PRAF2 MTHFD2 SQSTM1 AGR2 LSR TMEM109 ZNF586 SLC2A6 TRIB3 PYCR1 INSIG1 ECH1 HMOX1 SPDEF HMGCR SLC30A1 GATA3 GARS1 ALDOC PHGDH RRAGC EDEM1 ELAPOR1
LGMN PLA2G4C RSF1 SH3D19 CLCN6 MACO1 EIF2AK3 APOE WIPI1 BSCL2 GRINA PHKG2 ATF4 TSHR MMP1 CARS1 TCTN1 PSENEN TMEM39A NUCB2 UVRAG VAMP1 UGGT2 SLC75A1 CADM1
LYN SLC27A3 VSIG2 TG TIMP2 MAP3K12 TCEA2 TFF1 DHCR7 RPN1 PLPP2 ELMO3 MLPH SNAP25 SLC6A9 SHC1 HYOU1 MAP9 STIMATE ORAI2 NME3 HLA-DMB CHAC1 DDIT4 MANBA
ATP6V0A1 SALL1 CUTA PNPLA3 LOC128125814 EEF1A2 MKNK2 SH2B2 CITED1 ZC2HC1A CREB3L4 FADS2

Decreased expression (138):
- DCK (deoxycytidine kinase)
- ADI1 (acireductone dioxygenase 1)
- FABP5 (fatty acid binding protein 5)
- STMN1 (stathmin 1)
- UBE2C (ubiquitin conjugating enzyme E2 C)
- ADRB2 (adrenoceptor beta 2)
- AURKA (aurora kinase A)
- NLRP2B (NLR family pyrin domain containing 2B)
- POLE2 (DNA polymerase epsilon 2, accessory subunit)
- C1QBP (complement C1q binding protein)
- MAPK13 (mitogen-activated protein kinase 13)
- EZH2 (enhancer of zeste 2 polycomb repressive complex 2 subunit)
- GRWD1 (glutamate rich WD repeat containing 1)
- MAD2L1 (mitotic arrest deficient 2 like 1)
- KIF14 (kinesin family member 14)
- CCNA2 (cyclin A2)
- PPP2R3C (protein phosphatase 2 regulatory subunit B''gamma)
- RFC2 (replication factor C subunit 2)
- UQCR10 (ubiquinol-cytochrome c reductase, complex III subunit X)
- HDAC2 (histone deacetylase 2)
- DLGAP5 (DLG associated protein 5)
- MRPL12 (mitochondrial ribosomal protein L12)
- NEIL3 (nei like DNA glycosylase 3)
- HAT1 (histone acetyltransferase 1)
- CDK1 (cyclin dependent kinase 1)
- ZNF274 (zinc finger protein 274)
- AURKB (aurora kinase B)
- NUP85 (nucleoporin 85)
- KIF20A (kinesin family member 20A)
- BIRC5 (baculoviral IAP repeat containing 5)
- MCM10 (minichromosome maintenance 10 replication initiation factor)
- CHAF1B (chromatin assembly factor 1 subunit B)
- PSIP1 (PC4 and SRSF1 interacting protein 1)
- BMAL2 (basic helix-loop-helix ARNT like 2)
- DNTTIP2 (deoxynucleotidyltransferase terminal interacting protein 2)
- RHCG (Rh family C glycoprotein)
- CENPA (centromere protein A)
- RBM14-RBM4 (RBM14-RBM4 readthrough)
- IGFBP7 (insulin like growth factor binding protein 7)
- CYCS (cytochrome c, somatic)
- HJURP (Holliday junction recognition protein)
- FOXM1 (forkhead box M1)
- IVL (involucrin)
- HSPA4L (heat shock protein family A (Hsp70) member 4 like)
- SNRPC (small nuclear ribonucleoprotein polypeptide C)
- CDCA3 (cell division cycle associated 3)
- KLK8 (kallikrein related peptidase 8)
- HMGB2 (high mobility group box 2)
- KIF23 (kinesin family member 23)
- GTF2A2 (general transcription factor IIA subunit 2)
- CDC6 (cell division cycle 6)
- RPP30 (ribonuclease P/MRP subunit p30)
- VRK1 (VRK serine/threonine kinase 1)
- NCAPG2 (non-SMC condensin II complex subunit G2)
- DSN1 (DSN1 component of MIS12 kinetochore complex)
- CDCA8 (cell division cycle associated 8)
- KIF11 (kinesin family member 11)
- NUP54 (nucleoporin 54)
- THAP11 (THAP domain containing 11)
- TRIP13 (thyroid hormone receptor interactor 13)
- HOPX (HOP homeobox)
- TACC3 (transforming acidic coiled-coil containing protein 3)
- KIF4A (kinesin family member 4A)
- SPDL1 (spindle apparatus coiled-coil protein 1)
- GINS2 (GINS complex subunit 2)
- PSRC1 (proline and serine rich coiled-coil 1)
- MRPS2 (mitochondrial ribosomal protein S2)
- SHCBP1 (SHC binding and spindle associated 1)
- MSH2 (mutS homolog 2)
- TTK (TTK protein kinase)
- SNRNP27 (small nuclear ribonucleoprotein U4/U6.U5 subunit 27)
- CKAP2 (cytoskeleton associated protein 2)
- INPP4B (inositol polyphosphate-4-phosphatase type II B)
- COQ3 (coenzyme Q3, methyltransferase)
- RACGAP1 (Rac GTPase activating protein 1)
- NPR2 (natriuretic peptide receptor 2)
- TUBB4B (tubulin beta 4B class IVb)
- FXN (frataxin)
- PCCB (propionyl-CoA carboxylase subunit beta)
- RPA3 (replication protein A3)
- POLA2 (DNA polymerase alpha 2, accessory subunit)
- POLR2K (RNA polymerase II, I and III subunit K)
- SMAGP (small cell adhesion glycoprotein)
- ASF1B (anti-silencing function 1B histone chaperone)
- DTYMK (deoxythymidylate kinase)
- SPC25 (SPC25 component of NDC80 kinetochore complex)
- ALDH1A3 (aldehyde dehydrogenase 1 family member A3)
- CDCA4 (cell division cycle associated 4)
- MCM5 (minichromosome maintenance complex component 5)
- TOMM6 (translocase of outer mitochondrial membrane 6)
- DNAJC9 (DnaJ heat shock protein family (Hsp40) member C9)
- CCNB2 (cyclin B2)
- DEK (DEK proto-oncogene)
- CDC45 (cell division cycle 45)
- RPP40 (ribonuclease P/MRP subunit p40)
- GNG10 (G protein subunit gamma 10)
- LOC128966597 (MAL-like protein)
- DCTD (dCMP deaminase)
- CDC20 (cell division cycle 20)
- KIF15 (kinesin family member 15)
- NUP205 (nucleoporin 205)
- SERPINB3 (serpin family B member 3)
- SPRR1A (small proline rich protein 1A)
- PRKCH (protein kinase C eta)
- DBR1 (debranching RNA lariats 1)
- ANP32E (acidic nuclear phosphoprotein 32 family member E)
- MRPL42 (mitochondrial ribosomal protein L42)
- KDM1A (lysine demethylase 1A)
- MRPS7 (mitochondrial ribosomal protein S7)
- SRMS (src-related kinase lacking C-terminal regulatory tyrosine and N-terminal myristylation sites)
- SDHAF3 (succinate dehydrogenase complex assembly factor 3)
- NAT10 (N-acetyltransferase 10)
- NUDT1 (nudix hydrolase 1)
- KCTD9 (potassium channel tetramerization domain containing 9)
- MNAT1 (MNAT1 component of CDK activating kinase)
- GLRX5 (glutaredoxin 5)
- GLO1 (glyoxalase I)
- TSPAN6 (tetraspanin 6)
- CHMP6 (charged multivesicular body protein 6)
- ANGPTL7 (angiopoietin like 7)
- POLR2F (RNA polymerase II, I and III subunit F)
- TPX2 (TPX2 microtubule nucleation factor)
- DEPDC1 (DEP domain containing 1)
- BZW2 (basic leucine zipper and W2 domains 2)
- AKT1 (AKT serine/threonine kinase 1)
- GTF3C4 (general transcription factor IIIC subunit 4)
- MLF1 (myeloid leukemia factor 1)
- TXNDC9 (thioredoxin domain containing 9)
- POLR1G (RNA polymerase I subunit G)
- PARP2 (poly(ADP-ribose) polymerase 2)
- PBK (PDZ binding kinase)
- LSM6 (LSM6 homolog, U6 small nuclear RNA and mRNA degradation associated)
- PHB1 (prohibitin 1)
- CREB1 (cAMP responsive element binding protein 1)
- ERCC6L (ERCC excision repair 6 like DNA helicase)
- UQCRFS1 (ubiquinol-cytochrome c reductase, Rieske iron-sulfur polypeptide 1)
- PLK1 (polo like kinase 1)
- PSMG1 (proteasome assembly chaperone 1)

Gene set: CRCGN017_MCF10A.TP53.M_24H:P04
reserpine 101.21 um perturbation at 24 h in MCF10A.TP53.M (Carcinogenome)
